De-Differentiation Sensitive Radiation Temozolomide GSE75589 1
Mus musculus, Enrichr library RNAseq Automatic GEO Signatures Mouse

Study: GSE75589
Set type: genes differentially expressed between conditions of a GEO RNA-seq study

Up-regulated or higher (250):
Ncaph, Med14, Bard1, Gata2, Akt1, Dnmt1, Nup43, Slc4a7, Fanca, Dck, Fam111a, Cd44, Aars1, Alg10, Cdc6, Topbp1, Lig1, Zscan4d, Ltbp1, Ccnf, Bzw2, Ehd2, Ulbp1, Itga7, Clca4a,
Atl3, Hoxa6, Garin1b, Rps15a-ps7, Jade2, GM20390, Slc25a10, Uhrf1, Ppp1r2-ps2, Zc3hav1, Cdc20, Zfp808, Cntnap2, Col16a1, Tmem171, Pcolce, Pum3, Itsn2, Haus6, Psmc1, Plekhg3, Fancm, Mars1, Tpi1, Smchd1,
Zwilch, Eif1ad6, Slc7a5, Pola2, Ppat, Itga3, Cp, Cep250, Tuba1c, Angptl2, Sned1, Kif14, Nol10, Hoxa4, Sele, RP24-364D22.5, Gm20056, Pole, Slc29a1, Mkx, Faf1, Mcm5, Npcd, Ddx21, Prr11,
Lgals1, Smim3, Myo19, Emilin1, Mlkl, Eif2s1, Eif4a1, Cdc25b, H3f3b, Adgrg2, Bmi1, Nup160, Slco3a1, Sav1, Bcat1, Pabpc4, Sacs, Abl2, Cgas, Casp8, Tk1, Mcm3, Gm7658, Eml1, Isl2,
Nup107, Mdn1, Tdp1, Atad2, Slc25a37, Sephs2, Dse, Mecom, Rock2, Parpbp, Psma6, Birc6, Usp1, Hirip3, Plec, Cenpe, Myo5c, Gsto1, Kpnb1, Baz1a, Abtb2, Clspn, Pinx1, Knl1, Nop56,
Swap70, Eri1, Tfrc, Gm3555, E2f1, Acsl5, Gm18486, Btbd3, Bub1, Arhgef2, Gm7353, Rpl36al, Ahnak, Smc6, Hectd1, Depdc1a, Mtap, Plcd3, Lect2, Hoxa7, 5730596B20Rik, Rpa1, Mboat1, Arhgap19, Kif20a,
Dazap1, Shroom4, Mgst2, Prps1l3, Gbp4, Cep57, Pa2g4, Cdca7l, Eif1ad, Pax9, Entrep2, Cpsf2, Fryl, Mbnl1, Sema5a, Pnp, Prmt1, Tubg1, Mcm6, Slc6a6, Cd47, Got1, Mcm7, Capn5, Fkbp4,
Ints7, Sipa1l1, Sntb2, Cavin2, Anln, Foxm1, Pclaf, Rab11fip5, Slc7a1, Zfp1004, Rfc5, Hoxa3, Stambpl1, Pml, Brip1, Igflr1, Aip, Rfc3, Atp13a3, Dlg3, Dut, Bahcc1, Ptk2, Suz12, Vars1,
Ercc6l, Rcor1, Kntc1, Gm15725, Hoxa9, Rnase10, Hoxa2, Ltbp4, Mthfd2, Lbr, Ttc39b, Rybp, Shmt2, Kat2a, Ska1, Ereg, Gm29603, Vps13a, Ndc1, Zfp345, ADSS, Lamb1, H2az1, Satb2, Trpm3,
Arl4c, Ncapg2, Gm5879, Banf1, Myof, Six1, Prelp, Usp6nl, Steap2, Fkbp5, Col8a1, Ldlr, Cep192, Hells, Ipo9, Gm4204, Osr2, Pcna-ps2, Zfhx3, Chml, Ero1a, Frmd4a, Layn, Peak1, Kif20b

Down-regulated or lower (249):
AA414768, Rasal3, Unc93b1, Lilrb4b, Gna14, Slc30a10, Fam184a, Lrtm2, Unc79, Cbr1, Sash3, Fezf2, Zdbf2, Clec7a, Dpysl4, Rasgrf2, Myo1f, Grb10, Grin3a, Slc6a13, Clec5a, Rims3, Slco1a4, Gabra4, Evi2b,
Kcns1, Tagln3, Avpr1a, Csmd2, Tyrobp, Rasgef1b, Lpar4, Acot11, Elmod1, Ctss, Kcne5, Nalcn, Stk33, Slitrk2, Cpxm2, Smoc1, Fgf12, Slitrk4, Pdzph1, Scel, Gabra5, Dct, Tcerg1l, Btk, Slc8a2,
Rgs6, Slc16a12, Flywch2, P2ry13, Arhgap25, Pcp4, Rasl11b, Wnt7a, Zcchc12, Hs3st1, Glycam1, Sphkap, Pcdh11x, Gm17455, Fgl2, Hnmt, Acp5, Sel1l3, Slc39a12, Slitrk1, Dsc2, Cadm4, C1qa, Npvf, Pcdha9,
Vstm2b, Ephx2, Lsamp, Itih5, Ntrk2, Prmt8, Aff3, Ly86, Gabrb1, Nkd2, Tspan7, Gucy1a1, Pamr1, Map3k19, AC152063.15, Stk32b, Plppr1, Ankrd45, Ikzf1, Gpx3, Dock2, Grik1, Dnm3, Rgs1, Dcaf12l1,
Chgb, Vav1, Slc35g2, Gabrb3, Col22a1, BC067074, Spag6l, Pdyn, Fat3, Aplp1, Tmem132e, Asb4, Ak3, Acsl6, Rln1, Bex2, Arl4a, Pcdha12, Ch25h, Lilrb4a, Tmprss7, Hmgcs2, Klhl6, Grem2, Tekt1,
Mfsd2a, Adgre1, Cd48, Pcdhga5, Igsf21, Drc1, C5ar1, Dnajb13, Gucy1b1, Syn2, Cd200, Rab11fip4, Tmem252, Cntn1, Gmnc, Fgf13, Pcdh15, Dpp6, Fam181a, C1qc, Rragd, Pcdh20, Egflam, Rasgrp1, Tro,
Elovl2, Adgrb3, Arxes1, Ncf4, Asrgl1, Aldh1a2, Lrrc4c, Dmrtb1, Crppa, Pabpc1l2b, Aqp4, Themis2, Cadm3, Adcy2, Magee2, Gdf10, Ephb1, Pgm5, Rassf10, Abcg1, Ucp2, Samsn1, Sertm1, Ntng1, C1qb,
St6gal2, Frmpd3, Pla2g7, Bmp6, Clec14a, Igsf1, Mrc1, Ttyh1, Itih3, Tusc1, Il10ra, Hpgd, Ms4a6b, Brinp1, Sncaip, Zfp711, Enpp2, Bcl2a1b, Ajap1, Tert, Hgf, Nfasc, Mxd4, Nudt11, Grik2,
Plekhg2, Nkx2-1, Msr1, Sntg2, Adamts18, Rftn1, Nr4a3, Dleu7, Gm21451, Plac9, Rps4l, Lipo3, Cd82, Mmp2, AF529169, Cd52, Ripply1, Icam1, Dnajb3, F5, Heph, Sostdc1, Tmem163, Cadps2, Mpped1,
Gria2, Arsi, Shisal1, Ntsr2, Plekha4, Ly6h, Bex4, Gpx7, Fcrl2, Smim45, Cldn11, Prxl2b, Rprm, Egfem1, Chi3l1, Dnali1, Kcnc2, Gpr12, Rsph4a, Hc, Ppp1r1a, Plpp3, Nnat, B3gat1
